Organism: Homo sapiens
Source: Enrichr library L1000 Kinase and GPCR Perturbations
Set type: genes differentially expressed after knockdown, knockout, mutation or overexpression of the named gene
Resource: https://clue.io/

Up-regulated or higher (300):
DIAPH3, RUVBL1, PIK3CG, BET1L, NCF2, ISOC1, WDR59, MT1F, CYP4F8, INSIG1, ATP5F1D, CCNB2, MYC, CDO1, MRPL22, POFUT2, N4BP3, FAM182B, TGFBR1, DPF2, SLC27A5, SEC16A, HSPA1L, TEDAR, KRT8P12,
LAX1, IER3, LOC79999, PPP2R5D, FAM114A2, MAPT, DDX24, KIF4A, MUM1, DHDDS, ATP13A1, CALCB, PSPN, GRIN2C, AGAP2, WFDC8, QSER1, STX16, COMMD8, CRACDL, ELAVL3, INHBA, CPM, ACAN, ESRRA,
ACAD10, SHBG, IKBKB, SYNRG, PRUNE1, CHMP1A, DBR1, SAMD14, FABP2, CBL, POLH, POU2F1, FBXO22, ENOX1, LETM1, TMEM160, BRINP3, RACK1, KDSR, EP300, MRPL39, DPAGT1, SPACA1, ZMYND8, FNTB,
AGGF1, CCDC22, ACAP1, MDM2, INHA, KHDC4, CXCR2, KDM3A, MSH3, SDF2, TM2D1, CDC7, YIPF4, GOLGA8H, SLC6A3, ERG28, PHLPP1, WAS, NAAA, SCLY, NUP85, ALPL, ART4, ICE1, ZNF410,
CDH15, TRIP13, USP24, ZFP30, SV2C, MRPS15, DOP1B, SMARCC1, NBR1, LIFR, CDK5R1, TRBC2, BEST1, CARD8, DRC9, ANGEL1, SART1, DEFB126, LOC441204, LOC100294145, TSC22D2, S100A4, MAP4K2, MLLT10, CDH19,
FEZ2, GPR27, JAK2, NFKBIE, ZNF764, HOOK1, KLHL4, WIPF2, HSPA1A, FYN, INTS3, IQCC, SGSM3, FTSJ1, B3GALT1, RCOR3, CTNNA1, SLC20A1, SLC38A1, STMN1, SH2D1A, SETD3, NT5E, TRABD, STAM,
ISG20L2, TMEM185B, LOC646934, IFNA6, NR1H4, CUL3, DAZAP1, ANGPTL7, AFG2B, NACA2, FH, RGL1, NECAP1, WWP2, FBXO24, NACA4P, SYNJ1, STAT5B, IL17B, DIO3, ZNF226, QTMAN, IAPP, FHOD1, SSRP1,
DGCR5, SLC38A12, GART, FIRRM, PFN1, LOC399904, APOL2, SKAP2, SEMA3E, SURF1, RPL23AP53, LCMT2, USP49, PIP4K2B, COQ8A, IFI30, SLC16A8, CEP152, UBE3A, FFAR2, KLKB1, MAPK13, CD80, RORC, PPP3CA,
HTT, SOCS1, LOC100507619, RPL28, SMARCA4, ZMIZ1, IGKV1-5, LCP1, FAF1, CST5, HTN3, BCOR, CREBZF, FUBP3, CYBC1, LINC02249, TP53TG5, BRF1, LDHC, TRIM8, UGT2A3, ALDOB, RHEB, NGRN, TMEM212,
NEUROG3, VEZF1, HRH2, TRMT13, ODAD2, CDC42SE1, SOX3, PHF24, DCTN4, INSRR, RECQL4, MYOD1, ZFP36L1, AVIL, ZNF79, NFKB2, MYL7, NPTXR, POLI, SKA1, C13ORF41, POLG, MGAT4A, TNNT2, SEPTIN7,
FKBP6, TCP1, CLEC2D, PIK3R3, ADGRE3, PVR, SLC9A5, CDC42EP2, FAP, CRP, TBC1D8, CACNA1S, SPTLC2, DEAF1, CDH5, RAD51, TTLL3, TKFC, MT1M, KATNA1, TMA16, PIGO, ITGA2B, PSEN2, KDM4B,
SLC2A10, WDR73, RBP3, LOC100134713, ITIH3, TRMT1L, NDUFAF7, CELF1, C1QBP, ESRRB, DOK1, AP3S2, NUP62, NR5A1, CORO1B, LANCL1, SIKE1, BRCA2, AATF, BFSP2, CHAF1B, KANSL2, RIF1, PMEPA1, GPR65

Down-regulated or lower (300):
ZNF419, DNAJC11, FOXJ2, NABP1, FAM13C, OR1A1, P2RX2, MAP3K19, NOVA2, POU6F1, HTR1B, HTR1A, TBL1Y, ASIC4, PSORS1C1, SLC25A30, INVS, MKRN7P, PGGHG, KCNA2, PADI4, KRT84, PPP1CB, RSRC2, RPSA,
MCC, RDH16, H3-3B, RPS2, CTNNA3, GPR173, ASAP3, PACC1, A1CF, MAU2, ZNF614, COXFA4, RALYL, FDFT1, LGALS13, SLC19A1, PPP2R3B, HSD3B1, PCDHB17P, OR10H2, ADAM18, KMT5B, FOXA2, PLA2R1, CRYBA1,
TSPY1, CAPN15, KHDC1L, GABRA6, NPHP1, KCNA3, PCDHGA9, TERF2IP, CLDN18, SMG6, ZNF606, FGF9, SLC14A2, GML, MUC1, LOC100505650, UBOX5, GLP2R, FOXN1, SCRT1, KRTAP5-9, MUSK, PAOX, SEC14L3, KREMEN2,
TEX41, TPST2, CNTLN, FOXP3, E2F1, NCOA2, GRIK3, COQ9, AANAT, GJC1, ADAM23, JPT2, ANP32CP, PSG4, MAGEC2, ZNF778, ZDHHC8BP, GEMIN7, PRR14L, LDAH, LLGL1, CDX4, TOM1, DST, LMTK2,
EPCIP, GJA5, KCNH4, LENEP, ITGB1BP1, PATJ, ADRA1A, ABI2, MIA3, ZNF208, ZNF528, SLC6A2, SLC7A8, CAPN10, CACNA1F, PRDM1, ANXA13, NR6A1, PREX2, SOX14, ZNF132, HLA-F, ATAT1, XCR1, TNFRSF13B,
NUDT7, TNK2, DSTYK, MCHR1, LOC100131510, ITGB1, SOX21, SYNGR4, CCDC28A, GRIN2D, GCGR, PDGFB, FLJ13224, CPLANE2, SPEF1, KCNJ13, CYP2A13, ZNF205-AS1, EPOR, REXO4, NOX3, EPB41L1, CST8, CRYGA, RPL30,
SLC2A11, AVPR1A, LARGE1, CNGA1, ZNF692, ARHGAP6, UGGT2, SULF1, SLC5A2, CHRNA3, SCUBE3, RHO, ADAM22, CASR, NPVF, RPS4X, OR10C1, PWAR5, DYRK1A, RPL21, SEC31B, CUL5, GPR45, RPL19, SIRT4,
GRM1, HTR7P1, SLC24A2, CCNB1, ZNF430, PRSS50, DOP1A, MPPED2, ABCC9, IFT38, AURKC, ATP9A, CAPN5, GP9, ATP2B3, CACNA1G, LRRN2, BRAF, GNAT3, PDE6G, SLC66A1, MRPL4, ZNF358, PPP4R2, KLRA1P,
CPLANE1, IGHG1, ZNF33B, MEAK7, TSSK1B, LRP2BP, RNF122, PKD2, PRX, ATP2C1, MED13, TMLHE, NRG2, BMP10, PIERCE1, EDA2R, IL4, THSD7A, AVPR2, SYF2, CFAP70, NR5A2, TM4SF20, NOS1, RXFP3,
EHMT2, FGF6, HDHD3, CDH18, KIAA1654, CRYBB3, RUNX2, GLRA1, HPSE2, GPX2, LRP12, C11orf21, SEL1L, CRYGC, BMPR1B, KCNK13, CD1A, LCOR, COBLL1, PHAF1, PDZD2, PCDHB8, DOCK5, MTMR8, CALML4,
RSPH14, JUN, SEMA3D, RBPJL, KRT33B, OR1D2, ACTN3, HRH3, RAX, GPR135, PARVA, MMP20, ADAMTS6, PLEKHG3, SYK, RAB3IL1, RARS2, COX7A2L, LINC01565, CALD1, TRIM48, PPIEL, ZNF492, TRPM6, KCNH1,
SPRYD7, CCAR2, MAP6D1, RPS20, PHLPP2, N4BP2L1, KCNE1, FGF16, COLEC10, SLC14A1, DNAJC8, CC2D1A, SLC8A1, RPS12, KCNQ4, IFNA1, PLA2G15, ERP44, RBM26, POLR1HASP, LIM2, FLJ11710, SYNE3, GNAS, TSPAN32

Gene set: TNIK knockdown 96h HA1E
